# Atazanavir (sulfate)_A-427

Organism: Homo sapiens
Source: Harmonizome dataset Tahoe Therapeutics Tahoe 100M Perturbation Atlas
Set type: drug perturbation
Association: gene-drug perturbation associations by differential expression of gene following drug perturbation
Measurement: gene expression by RNA-seq

Atazanavir (sulfate) perturbation in A-427 cell line (Tahoe Therapeutics)

Increased expression (100):
AREG, PABPC1, ANXA1, ERRFI1, SLC2A3, PCBP2, HSP90AB1, VMP1, CCNL1, FXR1, HNRNPA1, EIF4G1, PCNP, MDM2, HSPA9, SETD5, MED13L, CPOX, HERC4, TBK1, UAP1, EEF2, USP34, LDHA, HSPD1,
PLK2, ITGB1, GSK3B, SRRM2, EEF1A1, UBC, PSME4, SBNO1, PNN, LDHB, EPHA6, BIRC6, PRKCI, ERC1, AKAP9, AKT3, NFAT5, CSNK1A1, ECT2, HUWE1, IGF2BP3, PCM1, DSCAM, EGLN1, RPL3,
DKK1, KLHL24, PDK4, HDAC9, DST, SREK1, CLTC, CDK19, PHC3, P4HA1, ATP2C1, TOP2A, CNOT1, KMT2C, TPM3, EEF1G, SSRP1, ZNF292, HNRNPA2B1, NUP58, YAP1, BRD2, SET, HDGF, NBAS,
YEATS2, CRIM1, LRPPRC, EPRS1, ARRDC3, KMT2E, LRBA, RALGAPB, ARL5B, PHLDA1, MLLT10, POLR2A, ZBTB20, CLDND1, HNRNPU, PDIA6, RPS7, ARHGAP12, TCP1, WNK1, RICTOR, RB1CC1, PREPL, HMGA1, KDM5A

Decreased expression (100):
TMSB10, VIM, NLGN1, RPL35A, SEMA3A, TPT1, PTMA, MYL12B, RPLP1, CUBN, ACTG1, HSP90B1, PDE4D, RPL23, RPL38, SCD, RPS24, RPL26, RPL12, RPL19, RPLP2, RPL34, RPS8, KPNB1, RPS12,
MYL12A, FTL, IFIH1, HMGB1, CAVIN1, CCND1, GAPDH, RPS21, RPS27A, DLC1, PCDH7, RPL27, RPS29, HMGA2, ARL6IP1, GNAS, ZNF804A, RPL37A, HSPA5, RPS23, CANX, RPL37, RPL11, RIMS2, TAS2R14,
CALR, RPL5, KLF6, RPLP0, RPS13, RPS3, VDAC1, TM4SF1, GNB1, RASAL2, NME2, RPL36, RPL31, EEF1D, SMURF2, CLDN1, MTAP, DDX17, CMSS1, RPS20, ANKRD12, BRI3BP, OSMR, RPS16, RPS19,
NFE2L2, CALM2, LRRTM4, RPL6, TUBB, CDK12, YWHAB, TRMT112, ROCK2, RPS27, COMMD10, MYPN, UBTF, RPS15, RPL9, FUS, ALDH1A1, ARPC2, RPL28, EDARADD, DNAH14, CNRIP1, ATP5F1E, MARCHF4, ROMO1
